# PI3K

Organism: Mus musculus
Source: PROGENy, top 500 responsive genes
Method: consensus signature learned from many pathway perturbation experiments; genes are ordered by significance

Genes that rise when the pathway is active (121):
- Mcam (melanoma cell adhesion molecule): weight 5.13
- Slc18a1 (solute carrier family 18 (vesicular monoamine), member 1): weight 4.65
- Ino80c (INO80 complex subunit C): weight 4.11
- Arsj (arylsulfatase J): weight 7.06
- Alg14 (asparagine-linked glycosylation 14): weight 4.42
- Map1b (microtubule-associated protein 1B): weight 7.02
- Ssr1 (signal sequence receptor, alpha): weight 3.65
- Atg5 (autophagy related 5): weight 3.21
- Mtmr2 (myotubularin related protein 2): weight 3.65
- Glipr1 (GLI pathogenesis related 1): weight 6.69
- Pelo (pelota mRNA surveillance and ribosome rescue factor): weight 2.43
- Mypn (myopalladin): weight 4.47
- Gclm (glutamate-cysteine ligase, modifier subunit): weight 7.82
- Dnajb11 (DnaJ heat shock protein family (Hsp40) member B11): weight 5.97
- Trac (T cell receptor alpha constant): weight 3.81
- Atg4a (autophagy related 4A, cysteine peptidase): weight 4.08
- Elac2 (elaC ribonuclease Z 2): weight 2.79
- Opa3 (optic atrophy 3): weight 2.19
- Pts (6-pyruvoyl-tetrahydropterin synthase): weight 5.10
- Osgin1 (oxidative stress induced growth inhibitor 1): weight 3.40
- Dolpp1 (dolichyl pyrophosphate phosphatase 1): weight 3.13
- Spcs3 (signal peptidase complex subunit 3 homolog (S. cerevisiae)): weight 4.24
- Kcng4 (potassium voltage-gated channel, subfamily G, member 4): weight 4.03
- Ckap4 (cytoskeleton-associated protein 4): weight 3.80
- Heatr3 (HEAT repeat containing 3): weight 4.75
- Mapre1 (microtubule-associated protein, RP/EB family, member 1): weight 3.71
- Vcp (valosin containing protein): weight 3.86
- Serpinh1 (serine (or cysteine) peptidase inhibitor, clade H, member 1): weight 4.65
- Sec61a1 (SEC61 translocon subunit alpha 1): weight 3.71
- Fkbp14 (FK506 binding protein 14): weight 4.27
- Taf13 (TATA-box binding protein associated factor 13): weight 5.00
- Abcd3 (ATP-binding cassette, sub-family D member 3): weight 4.70
- Fam20b (FAM20B, glycosaminoglycan xylosylkinase): weight 3.06
- Tmem167 (transmembrane protein 167): weight 4.67
- Pus7l (pseudouridylate synthase 7-like): weight 3.27
- Aadat (aminoadipate aminotransferase): weight 4.10
- Pcyt1a (phosphate cytidylyltransferase 1, choline, alpha isoform): weight 2.89
- Sufu (SUFU negative regulator of hedgehog signaling): weight 2.51
- Sar1b (secretion associated Ras related GTPase 1B): weight 3.71
- Mmp8 (matrix metallopeptidase 8): weight 3.52
- Actr3 (ARP3 actin-related protein 3): weight 3.06
- Psmd1 (proteasome (prosome, macropain) 26S subunit, non-ATPase, 1): weight 4.68
- Kpna3 (karyopherin subunit alpha 3): weight 3.68
- Mllt11 (myeloid/lymphoid or mixed-lineage leukemia; translocated to, 11): weight 6.31
- Sec23a (SEC23 homolog A, COPII coat complex component): weight 3.26
- Tigar (Trp53 induced glycolysis regulatory phosphatase): weight 7.99
- Ippk (inositol 1,3,4,5,6-pentakisphosphate 2-kinase): weight 2.99
- Ndufaf5 (NADH:ubiquinone oxidoreductase complex assembly factor 5): weight 2.27
- Hspa5 (heat shock protein family A (Hsp70) member 5): weight 5.58
- Tmem100 (transmembrane protein 100): weight 5.93
- Wsb2 (WD repeat and SOCS box-containing 2): weight 3.94
- Bank1 (B cell scaffold protein with ankyrin repeats 1): weight 3.05
- Xpo6 (exportin 6): weight 2.98
- Eif4g1 (eukaryotic translation initiation factor 4, gamma 1): weight 3.84
- Kif5b (kinesin family member 5B): weight 3.11
- Cnot9 (CCR4-NOT transcription complex, subunit 9): weight 2.73
- Clock (clock circadian regulator): weight 3.12
- Slc6a6 (solute carrier family 6 (neurotransmitter transporter, taurine), member 6): weight 3.92
- Agfg1 (ArfGAP with FG repeats 1): weight 2.62
- Efnb2 (ephrin B2): weight 6.09
- Hccs (holocytochrome c synthetase): weight 3.60
- Arl6 (ADP-ribosylation factor-like 6): weight 3.67
- Surf4 (surfeit gene 4): weight 3.64
- Mrpl42 (mitochondrial ribosomal protein L42): weight 3.43
- Polr3g (polymerase (RNA) III (DNA directed) polypeptide G): weight 4.84
- Actg2 (actin, gamma 2, smooth muscle, enteric): weight 3.37
- Atp8a2 (ATPase, aminophospholipid transporter-like, class I, type 8A, member 2): weight 2.07
- Tubb6 (tubulin, beta 6 class V): weight 6.59
- Bpnt2 (3'(2'), 5'-bisphosphate nucleotidase 2): weight 2.42
- Adam19 (ADAM metallopeptidase domain 19): weight 3.88
- Akap8 (A kinase anchor protein 8): weight 2.45
- Wdr1 (WD repeat domain 1): weight 2.77
- Lig4 (ligase IV, DNA, ATP-dependent): weight 4.38
- Ngfr (nerve growth factor receptor (TNFR superfamily, member 16)): weight 3.67
- Fgf2 (fibroblast growth factor 2): weight 4.53
- Taf5l (TATA-box binding protein associated factor 5 like): weight 2.96
- Bmal1 (basic helix-loop-helix ARNT like 1): weight 3.70
- Manf (mesencephalic astrocyte-derived neurotrophic factor): weight 4.44
- Rfk (riboflavin kinase): weight 4.15
- Psmd11 (proteasome (prosome, macropain) 26S subunit, non-ATPase, 11): weight 3.68
- Mrpl20 (mitochondrial ribosomal protein L20): weight 2.36
- Xxylt1 (xyloside xylosyltransferase 1): weight 3.13
- Dcstamp (dendrocyte expressed seven transmembrane protein): weight 2.36
- G3bp2 (G3BP stress granule assembly factor 2): weight 3.25
- Ftsj3 (FtsJ RNA 2'-O-methyltransferase 3): weight 3.10
- Glrx2 (glutaredoxin 2): weight 5.05
- Smap2 (small ArfGAP 2): weight 4.05
- Zcchc10 (zinc finger, CCHC domain containing 10): weight 2.86
- Ppid (peptidylprolyl isomerase D (cyclophilin D)): weight 2.76
- Loxl3 (lysyl oxidase-like 3): weight 3.52
- Tubb2b (tubulin, beta 2B class IIB): weight 8.49
- Tubb2a (tubulin, beta 2A class IIA): weight 8.49
- Eef1e1 (eukaryotic translation elongation factor 1 epsilon 1): weight 4.64
- Actc1 (actin, alpha, cardiac muscle 1): weight 3.65
- Tdg (thymine DNA glycosylase): weight 3.16
- Chst5 (carbohydrate sulfotransferase 5): weight 4.57
- Ankrd52 (ankyrin repeat domain 52): weight 2.92
- Psmd12 (proteasome (prosome, macropain) 26S subunit, non-ATPase, 12): weight 4.10
- Pfn2 (profilin 2): weight 3.30
- Crispld2 (cysteine-rich secretory protein LCCL domain containing 2): weight 3.68
- Leg1 (longevity extending gene 1): weight 2.61
- Sh3bgrl3 (SH3 domain binding glutamic acid-rich protein-like 3): weight 4.16
- Dpysl3 (dihydropyrimidinase-like 3): weight 2.91
- Ube2g1 (ubiquitin-conjugating enzyme E2G 1): weight 3.10
- Hspa4l (heat shock protein 4 like): weight 4.90
- Cnn3 (calponin 3, acidic): weight 4.06
- Ncs1 (neuronal calcium sensor 1): weight 3.15
- Hoxb4 (homeobox B4): weight 2.10
- Mrpl47 (mitochondrial ribosomal protein L47): weight 2.75
- Atg3 (autophagy related 3): weight 2.36
- Cdc73 (cell division cycle 73, Paf1/RNA polymerase II complex component): weight 2.69
- Rab1a (RAB1A, member RAS oncogene family): weight 2.19
- Gas2l1 (growth arrest-specific 2 like 1): weight 2.12
- Sec24a (SEC24 homolog A, COPII coat complex component): weight 3.96
- Enc1 (ectodermal-neural cortex 1): weight 6.71
- Skic8 (SKI8 subunit of superkiller complex): weight 1.89
- Rabif (RAB interacting factor): weight 2.40
- Cul2 (cullin 2): weight 2.43
- Bccip (BRCA2 and CDKN1A interacting protein): weight 3.19
- Ssr3 (signal sequence receptor, gamma): weight 3.89
- Pias3 (protein inhibitor of activated STAT 3): weight 3.00

Genes that fall when the pathway is active (379):
- Pmel: weight -6.59
- Hsd17b8: weight -8.60
- Ctsf: weight -9.17
- Spsb3: weight -6.53
- Atp6v1g2: weight -7.24
- Tyr: weight -5.08
- Inpp5k: weight -4.53
- Wdr31: weight -3.94
- Pex11g: weight -4.45
- Creb3l4: weight -9.10
- Ubald2: weight -9.99
- Ing4: weight -7.70
- Derl3: weight -4.03
- Slc27a1: weight -8.33
- Apoc1: weight -5.06
- Ccdc25: weight -4.34
- Cdk5rap3: weight -5.25
- Nenf: weight -2.86
- Dnai4: weight -3.63
- Amigo1: weight -6.00
- Ca14: weight -4.84
- Cryl1 (crystallin, lambda 1): weight -7.33
- Rps29 (ribosomal protein S29): weight -5.84
- Fbxo25: weight -7.03
- Ttc12: weight -3.18
- Thnsl2: weight -4.32
- Gaa: weight -5.37
- Baat: weight -3.56
- Ctdsp1: weight -5.57
- Coq8a: weight -6.39
- Tbc1d15: weight -5.41
- Tmem42: weight -7.99
- Gemin8 (gem nuclear organelle associated protein 8): weight -4.13
- Cfap68: weight -3.33
- Mfge8: weight -5.90
- Hsbp1l1: weight -6.89
- Fhit: weight -4.62
- Rgs10: weight -3.88
- Vamp5: weight -4.36
- Tppp: weight -2.54
- Caml: weight -5.80
- Cirsr: weight -5.02
- Dnal4: weight -4.45
- Lrrc23: weight -3.29
- Slc26a4: weight -3.74
- Aebp1: weight -4.09
- Crebrf: weight -10.45
- Commd6: weight -3.46
- Zscan2 (zinc finger and SCAN domain containing 2): weight -3.16
- Nr2e1: weight -2.72
- Mrpl10: weight -4.87
- Zfp523: weight -2.79
- Garem2: weight -4.09
- Cpxm1: weight -4.04
- Crbn: weight -6.90
- Ppp1r26: weight -3.72
- Rtn2: weight -7.49
- Whrn: weight -5.15
- Trappc6a: weight -6.96
- Gusb: weight -2.82
- Fam149a: weight -3.47
- Slc41a3 (solute carrier family 41, member 3): weight -3.55
- Tab1: weight -2.77
- Bri3: weight -4.98
- Ethe1: weight -4.94
- Mia: weight -3.12
- Bphl: weight -4.11
- Hmgcl: weight -6.52
- Klhl24: weight -9.93
- Tcn2: weight -3.53
- Git1: weight -3.09
- Mettl25b: weight -3.91
- Tmem129 (transmembrane protein 129): weight -4.44
- Chmp1b: weight -5.07
- Coa5: weight -4.99
- Letmd1: weight -6.59
- Nbr1: weight -4.61
- Abcd4: weight -2.33
- Eapp: weight -5.24
- Tesk2: weight -4.78
- Slc25a26: weight -3.05
- Igbp1: weight -6.00
- Wdr48 (WD repeat domain 48): weight -3.48
- Gigyf1: weight -1.87
- Aldh6a1: weight -6.22
- Amdhd1 (amidohydrolase domain containing 1): weight -6.74
- Ypel1: weight -4.77
- Clba1: weight -2.39
- Ucn: weight -3.72
- Apoe: weight -2.45
- Tnfrsf14: weight -5.18
- Gpm6b: weight -4.98
- Pla2g6: weight -2.60
- Engase: weight -3.09
- Ttyh1: weight -3.68
- Mutyh (mutY DNA glycosylase): weight -3.45
- Chmp2a: weight -4.95
- Nsg1: weight -4.91
- Oca2: weight -5.80
- Septin3: weight -3.92
- Rps28: weight -2.80
- Etv2: weight -2.39
- Spaca9: weight -3.01
- Cuedc2: weight -4.01
- Acvr2b (activin receptor IIB): weight -2.93
- Hps4: weight -2.79
- Actmap: weight -4.55
- Bmf: weight -15.94
- Cby1: weight -2.43
- Gpr143: weight -3.12
- Slu7: weight -5.66
- Ddx25: weight -2.32
- Paip2: weight -3.10
- Tekt3: weight -2.52
- Ggt7: weight -2.23
- Slc5a2: weight -1.93
- Rgl2: weight -4.63
- Ramp2: weight -2.20
- Bcl7a: weight -3.82
- Azgp1: weight -5.63
- Syce2: weight -3.40
- Fbxo31: weight -2.75
- A2m: weight -4.13
- Cyb5d2: weight -6.02
- Mims2: weight -7.77
- Cyp4v3: weight -3.81
- Faah: weight -2.54
- Spata20: weight -4.74
- Noa1: weight -4.69
- St6galnac2: weight -8.31
- Ift88: weight -4.06
- Tsg101: weight -3.42
- Nfkbil1: weight -2.81
- Osbpl5: weight -3.44
- Hsd3b7: weight -4.94
- Grhpr (glyoxylate reductase/hydroxypyruvate reductase): weight -3.32
- Surf1: weight -3.21
- Ggact: weight -1.85
- Asic1: weight -2.76
- Atg14: weight -5.73
- Cdk18: weight -4.20
- Fam228b: weight -7.72
- Rps15a: weight -3.00
- Nipsnap1: weight -3.81
- Btbd8: weight -4.53
- Hinfp: weight -3.38
- Sumf2: weight -4.29
- Zfp704: weight -3.84
- Tmem91: weight -3.20
- Ccnb1ip1: weight -5.43
- Natd1: weight -5.14
- Mcrip1: weight -3.57
- Znhit3: weight -3.03
- Use1: weight -3.03
- Itm2c: weight -3.21
- Pheta1: weight -2.56
- Samd13: weight -5.33
- Hacl1: weight -5.78
- Fbln7: weight -4.40
- Calcoco1: weight -6.15
- Enkd1: weight -3.01
- Wdtc1: weight -2.27
- Rpp25l: weight -3.97
- Adhfe1: weight -5.52
- Arsg: weight -7.69
- Jup: weight -5.67
- Pcmtd1 (protein-L-isoaspartate (D-aspartate) O-methyltransferase domain containing 1): weight -4.31
- Lrrn4cl: weight -5.06
- Pgap3: weight -3.02
- Ubxn1: weight -2.18
- Mmut: weight -3.63
- Azin2: weight -3.43
- Slc25a34: weight -2.24
- Syf2: weight -2.77
- Hc: weight -4.75
- Nr1d2: weight -6.24
- Pmm1: weight -3.57
- Lrriq3 (leucine-rich repeats and IQ motif containing 3): weight -2.23
- D2hgdh: weight -2.74
- Clcn6: weight -2.83
- Pigv: weight -3.91
- Tspan7: weight -4.44
- Ppp1r35 (protein phosphatase 1, regulatory subunit 35): weight -3.30
- Fkbp10: weight -2.66
- Fbxl20: weight -4.65
- Haus5: weight -2.14
- Zfp41: weight -2.00
- Zfp637: weight -3.90
- Pycard: weight -5.60
- Frat1: weight -5.96
- Frat2: weight -5.96
- Tkfc: weight -2.38
- Ctbs: weight -3.52
- Map1lc3a: weight -5.67
- Cep68: weight -3.75
- Tlcd5 (TLC domain containing 5): weight -2.95
- Fndc10: weight -3.94
- Klhdc2: weight -7.31
- Pan2: weight -4.17
- Nr1h3: weight -4.65
- Slc60a1: weight -1.83
- Tmem101: weight -3.57
- Paox: weight -1.64
- Txnip: weight -14.10
- Bbs2: weight -5.12
- Pard6a: weight -2.43
- Brd3: weight -2.76
- Gpx4: weight -4.39
- Vps51: weight -3.91
- Dnph1: weight -3.36
- Pigz: weight -3.39
- Snx9: weight -7.33
- Acad10: weight -1.88
- Nudt2: weight -2.82
- Lztfl1: weight -3.00
- Tfr2: weight -1.57
- Bbs1: weight -2.69
- Atp6ap2: weight -2.35
- Abcg5: weight -2.31
- Mbp: weight -3.16
- Rab6b: weight -2.27
- Dipk1b: weight -2.23
- Ghdc: weight -3.47
- Accs: weight -3.87
- Brd8: weight -2.82
- Hdac11: weight -2.32
- Dhx40: weight -5.34
- Ubl7: weight -3.42
- Retreg2: weight -3.77
- Dnaaf3: weight -2.84
- Pcyox1l: weight -5.34
- Kank3: weight -2.39
- Actr1b: weight -2.21
- Nit1: weight -2.62
- Arpin: weight -2.37
- Hlx: weight -4.60
- Zdhhc4: weight -2.31
- Os9: weight -3.52
- Hrk: weight -2.09
- Dmac1: weight -4.16
- Rab17: weight -4.39
- Spata7: weight -5.61
- Glb1l: weight -2.35
- Baiap3: weight -1.46
- Ston1: weight -8.82
- Vamp2: weight -2.45
- Rmnd1: weight -4.00
- Zfp277: weight -3.14
- Ccndbp1: weight -5.69
- Htr2b: weight -4.79
- Zcwpw1: weight -1.72
- Ring1: weight -2.25
- Bbs4: weight -3.33
- Washc2: weight -4.86
- Bsdc1 (BSD domain containing 1): weight -2.41
- Stard3: weight -1.91
- Ranbp10: weight -1.85
- Bod1l: weight -2.90
- Naprt: weight -2.42
- Spata17: weight -3.22
- Tbx19: weight -2.42
- Tgif2: weight -2.96
- Rxrb: weight -2.01
- Rpl22: weight -2.15
- Stk16: weight -2.07
- Gdpd5: weight -4.28
- Apod: weight -4.47
- Nucb1: weight -3.69
- Tmem86a (transmembrane protein 86A): weight -2.99
- Josd2: weight -3.06
- Cfap43: weight -1.31
- Polr1d: weight -3.63
- Paqr6: weight -3.32
- Dusp22 (dual specificity phosphatase 22): weight -4.16
- Foxo4: weight -2.79
- Zftraf1: weight -1.82
- Foxf2: weight -3.76
- Wbp2: weight -3.15
- Ypel3: weight -7.03
- Csnk1d: weight -3.47
- Zc3h10: weight -1.99
- Wdr91: weight -2.92
- Zcchc9: weight -3.36
- Rwdd2b (RWD domain containing 2B): weight -3.55
- Eif3h: weight -2.54
- Shc2: weight -3.12
- Mief2: weight -3.80
- Ubl3: weight -4.78
- Ttll1 (tubulin tyrosine ligase-like 1): weight -4.01
- Pim1: weight -7.22
- Swt1: weight -4.22
- Limd2: weight -2.60
- Tctn1: weight -2.20
- Rbks: weight -3.30
- Comtd1: weight -3.64
- Pbxip1: weight -4.55
- Aip: weight -2.48
- Ppm1n: weight -2.18
- Lztr1: weight -1.98
- Bloc1s1 (biogenesis of lysosomal organelles complex-1, subunit 1): weight -3.17
- Sharpin: weight -1.96
- Tmco6: weight -3.27
- Dvl2: weight -2.26
- Retreg3: weight -3.70
- Tpp1 (tripeptidyl peptidase I): weight -3.17
- Dera: weight -3.90
- Garin1a: weight -2.34
- Slc25a45: weight -3.80
- Stk32a: weight -3.50
- Dph5: weight -3.36
- Cnnm3: weight -2.93
- Palm: weight -2.51
- Fam241b (family with sequence similarity 241, member B): weight -2.78
- Ptgis (prostaglandin I2 (prostacyclin) synthase): weight -2.77
- Pdk2: weight -3.54
- Proca1: weight -1.48
- Fam161b: weight -2.34
- Dele1 (DAP3 binding cell death enhancer 1): weight -1.90
- Pnpla2: weight -2.08
- Bex2: weight -5.97
- Bex1: weight -5.97
- Phf7: weight -1.69
- Zfp316 (zinc finger protein 316): weight -1.54
- Wdr19: weight -2.74
- Apba2: weight -2.33
- Gsto2: weight -2.70
- Rpl30: weight -1.82
- Pyroxd2: weight -2.71
- Prss33: weight -3.95
- Krt27: weight -1.78
- Serinc3: weight -3.33
- Trpt1: weight -3.59
- Klkb1: weight -1.62
- Hsd17b11 (hydroxysteroid (17-beta) dehydrogenase 11): weight -4.53
- Elp2: weight -2.42
- Cep57: weight -3.76
- Itln1: weight -1.68
- St3gal6: weight -3.70
- Zfp90: weight -3.99
- Thbs3 (thrombospondin 3): weight -4.55
- Ccdc159: weight -2.29
- Rab40b: weight -2.63
- Fcsk: weight -2.77
- Man2b1: weight -3.16
- Mppe1: weight -2.83
- Grtp1: weight -2.15
- Pfn4: weight -1.53
- Cpvl: weight -4.58
- Wasl (WASP like actin nucleation promoting factor): weight -2.13
- Nicn1: weight -3.63
- Gsdmd (gasdermin D): weight -2.99
- Wasf2: weight -3.12
- Clec11a: weight -2.91
- Rdm1: weight -3.00
- Fam117a: weight -4.02
- Mylk3 (myosin light chain kinase 3): weight -1.32
- Zfp646 (zinc finger protein 646): weight -1.51
- Gng7: weight -1.37
- Mpst: weight -2.56
- Cog8: weight -2.64
- Cfap263: weight -4.95
- Gabbr1: weight -2.57
- Sec31b: weight -2.47
- Vps28: weight -2.92
- Aifm3: weight -1.60
- Wdr81: weight -2.94
- Adprm: weight -3.30
- Dnajc4: weight -1.92
- Lrrk1: weight -1.83
- Msrb2: weight -3.29
- Tamalin: weight -2.19
- Snca: weight -2.79
- Syngr1: weight -2.12
- Npepl1: weight -1.94
- Meig1: weight -2.00
- Zfp687: weight -1.95
- Mgmt: weight -2.45
- Rbl2: weight -3.10
- Lyrm9 (LYR motif containing 9): weight -2.73
